Organism: Homo sapiens
Source: Harmonizome dataset NIBR DRUG-seq U2OS MoA Box Gene Expression Profiles
Set type: drug perturbation
Association: gene-drug perturbation associations by differential expression of gene following drug perturbation
Measurement: gene expression by RNA-seq

Increased expression (7):
RPL31, PPDPF, EIF4EBP1, SPCS1, SLC3A2, RACK1, RPS18

Decreased expression (6):
RPS12, FDFT1, DHCR7, ATP6AP1, SCD, HMGCS1

Gene set: DD-12-RF07_10uM
Dose=10uM, Ivacaftor, CFTR Channel Activators targeting CFTR (Novartis, 16220172)
Link: https://pubchem.ncbi.nlm.nih.gov/compound/16220172
